# CPC002 HCC515 24H-puromycin hydrochloride-10.0

Organism: Homo sapiens
Source: Enrichr library LINCS L1000 Chem Pert
Set type: genes differentially expressed after treatment with a drug or compound
Resource: https://clue.io/

Up-regulated or higher (153):
WASHC4, TAX1BP1, ATXN10, MTCL2, GIT2, MAPT, OGFOD3, CYP3A43, GOLGA2, RAP1GAP, IGFBP1, HNRNPM, HSPH1, CXCL9, RHO, ANXA4, BBX, LRRC14, AP2S1, LSM14A, EDNRB, DDX31, DTNA, KIF5B, CERS4,
BSPRY, GPR22, EPB41L3, ARHGEF3, VWA7, EMC7, NQO2, REG1CP, HEMK1, MAP2K2, COQ8A, LMO4, H3C11, AKAP8L, CDC25C, CANX, HAVCR1, PNMA2, CDK4, CCL25, IGKC, DICER1, NPM1, NOL3, MEIS3P1,
UBQLN2, ESR1, FOXC2, NBR1, HNF4G, PPID, FNBP1, ANKRD10, STIMATE, ITGB5, CEP104, KIRREL1, GTPBP1, GLUD1, MTMR7, DCAF11, EEF1D, CCDC6, ASMTL, KHSRP, GGT1, HFE, SORBS3, TIMELESS, SYK,
CALU, TKFC, EDEM3, KCND3, HINT1, ERBIN, PHGDH, VARS1, IGHM, CPS1, NREP, CALM3, NCR3, CYP46A1, FAH, RAD51C, G3BP1, MPC2, ABCA5, AGO2, DSTNP2, HLF, DNAJC24, PPP1R14D, MPIG6B,
RPA1, EHD1, SNAP25, HERC6, EZH1, UBE2C, HAUS5, ARID5B, GK2, TAF4, ZFAND5, EGF, ATP2B2, PRDM2, CRKL, ARHGAP44, CNKSR1, UBE3B, DDX28, C5, PTMA, FABP5, MARS1, AKAP9, PLXNB2,
A4GALT, CPS1-IT1, CYP2A7, MELK, LHCGR, COPS7A, ARHGAP28, DAG1, TNPO2, RITA1, EIF4EBP2, HSP90B1, ATP11A, GYPA, BMP15, C3orf52, GTF2F1, MAN2B1, GNAL, GNA15, RAB11A, DDX10, NUSAP1, ACO2, CD244,
CDC20, ZNF586, ECEL1

Down-regulated or lower (233):
ABHD5, ACOT13, ACOT7, ADAM17, ADAM5, ADAMTS7, ADGRE3, ADH5, ADM, AEBP1, AKAP13, AKTIP, ALDH6A1, ALOX12, ALX3, AMACR, AMD1, AMH, AP1M2, AP4S1, APAF1, APOA1, APPBP2, ARHGAP19, ARHGAP26,
ARHGAP35, ARHGEF10, ARHGEF40, ARL1, ARMC8, ASB1, ASCL1, ASMT, ASNS, ASTN1, ATP2A3, ATP2B1, ATP5MJ, ATP6V0A1, ATP6V1D, ATP8B4, ATXN7L1, B4GALT3, BAD, BAIAP3, BCAT2, BCKDHB, BCL6, BET1, BHLHE40,
BID, BLCAP, BLOC1S1, BNC2, BRINP3, C1orf21, C2CD2, CACNG1, CALU, CAPNS1, CARMIL1, CASKIN2, CASP10, CCKBR, CCNG1, CD47, CD6, CD84, CD86, CD8A, CDC16, CDC25A, CDC42EP3, CDH18, CDK2,
CDKL3, CDKL5, CEP97, CHKB, CHRNA4, CHST3, CLDN9, CLN3, CMAHP, CNOT4, COL10A1, COL4A6, COL5A1, COPB2, COX5B, CPNE6, CRB1, CRY2, CRYAB, CSTF1, CTNNA1, CYP2C9, DAXX, DBN1, DCAF6,
DCAKD, DCK, DEGS1, DHRS7B, DIDO1, DNAH6, DNAJC9, DNASE2, DOT1L, DPF2, DPT, DSP, DTNB, DUSP3, EED, EIF4EBP1, ELK1, EPO, ERG28, ESRRA, F7, FAM50A, FERMT2, FGF18, FGFR1,
FH, FIS1, FOLH1, FUBP1, FXYD3, GABRG2, GABRP, GALE, GATA2, GDPD5, GFI1B, GFRA3, GK, GLDC, GMPR2, GNB3, GNG5, GNL3L, GNS, GORASP2, GPATCH3, GPD2, GPLD1, GPX7, GRIN1,
GRM8, GUCY1A2, GUK1, GYS1, H2AC4, H2AC6, H2AC8, H2BC5, H2BC8, HAT1, HCN2, HESX1, HGF, HNRNPC, HNRNPH2, HR44, IDH2, IFRD1, IFRD2, IGF1R, IKBKE, IL1R1, IL27RA, INAVA, IPO7,
IQCC, IQGAP1, ITGB5, ITGBL1, JMJD6, KCNH6, KCNK15, KIAA0509, LAGE3, LAMA3, LINC01565, LRRC41, LSR, MACF1, MISP, NAV2, NGRN, NOLC1, NR0B1, OXCT1, PAICS, PATJ, PCM1, PLEKHH3, PMAIP1,
PMS2P3, POP4, PPP1R13B, PRAMEF11, PRKACA, PRR16, PRR5, PSME2, PTK2, PTPRC, PUF60, RBM6, RRN3, SACK1E, SHC1, SNHG20, SPAG7, SRC, STAT5B, SUPT20H, TALDO1, TANC2, TFDP1, TGFBR2, TIMM17B,
TLR4, TP53, TRAM2, TSLIG2, URI1, XBP1, ZC2HC1C, ZNF79
